Set: CPC014 PC3 24H-v4877-10.0
Species: Homo sapiens
Database: Enrichr library LINCS L1000 Chem Pert
Set type: genes differentially expressed after treatment with a drug or compound
Resource: https://clue.io/

Up-regulated or higher (133):
NPEPL1, ACSBG2, FBXL12, IPO13, CCDC59, IBTK, TCP11L1, BBIP1, CCNA1, LAMA3, PSIP1, ARF3, PRPSAP2, CXCL3, COCH, DNAJB12, COPS7B, APOE, BCL7C, ARHGAP11A, DMWD, ASMTL, CASQ1, NRG1, NCR3,
RREB1, DSTN, ALDH3A2, STUM, DENND5B, BEX4, ABCC6, DDX42, NUDCD3, TAF1A, BEST2, PATJ, COPS8, ANXA2, TRIB3, RASL12, MT1G, NPY, C1QA, GADD45A, CDKN2A, DR1, RPA1, CCKBR, CALCRL,
NBR1, MAP2K2, DCTD, ACKR4, CCT6A, CA5BP1, DNASE1L3, ERBIN, ENPP1, CRYGB, EPS8L1, PPP6R1, VAPB, KCND2, POU3F2, VWA7, FAM174C, GNL3L, UBQLN2, ABR, AMDHD2, WASHC3, ECEL1, ARID5B, GINS3,
CXCL5, MARS1, FRY, MEIS3P1, AOX1, CETN1, HFE, RASSF8, CREG1, HTATSF1, BMP15, GPR107, TMEM97, BAP1, NPTN, ERBB2, ERBB3, TAF7L, LSM14A, MTMR7, NRG2, NOX4, CFH, AP1G2, PRX,
SRCAP, REX1BD, CDK10, COL1A1, C1QB, AP1S1, PTPRO, RAB3GAP2, PANK3, LHFPL6, CALU, BTN2A2, POGLUT2, EHD2, UBL4A, EEF1E1, CD2AP, MAP3K4, WWC2, CCND2, PNP, ARID1A, SYNRG, CCL25, MOCS2,
GUCY1B2, PAGR1, GRK6, FSHB, ADCYAP1, REEP4, ALDH1B1, BMP2

Down-regulated or lower (178):
AASDHPPT, ABL2, ACAT1, ACSBG1, ACTR5, ACVR1, ADD3, ADM, ADRA1A, AFF1, AHNAK, AIMP2, AKR1C1, AKT1, AKT3, ALMS1, ALX3, AMACR, AMIGO2, AMMECR1, AMZ2, ANGEL2, APOBEC3G, AQP1, ARHGAP25,
ARHGAP28, ARHGAP32, ARL3, ATP2A3, ATP6V1C1, ATP8B2, ATRAID, AURKA, B3GALT1, BAZ2A, BBS4, BBX, BCKDK, BCL10, BGN, BHLHE40, BICD2, BIN1, BLTP1, BMP5, BTG3, C2CD2, C2orf68, C2orf72, CACTIN,
CALR, CAMK2G, CARMIL1, CASP3, CCL18, CCL19, CCND1, CCND3, CCT3, CCT8L2, CCZ1, CD55, CD63, CD86, CD8A, CDC16, CDC27, CDHR1, CDKN2D, CFTR, CHIC2, CHL1, CLTC, CNTFR, COBLL1,
COL19A1, COPB2, CRISP3, CRK, CRYZ, CTRB2, CYP1A1, DBP, DCAF6, DCK, DEPDC5, DHRS7B, DIAPH1, DMAC2L, DNAH17, DNAJC22, DNAJC6, DNASE1L1, EBAG9, EED, EIF4G1, ELP5, EMP1, ENTPD1, EPAS1,
EPHB1, EPRS1, EPS8, ERLIN1, EVA1B, EXOSC4, EZR, FAM120A, FDFT1, FH, FILIP1L, FRMPD1, FXYD7, G3BP2, GABRR2, GAL, GAP43, GAPDH, GAS2, GATA3, GDI2, GFI1B, GLOD4, GNPDA1, GPAA1,
HADHA, HBEGF, HIKESHI, HILPDA, HLA-DMA, HLF, HMG20B, HOXA11, HS6ST1, IFNA2, IL6, IQSEC3, KDSR, KNG1, KNL1, LAMB4, LBR, LINC01565, MACF1, MAPKAPK2, MTCL1, MYBL2, MYO1F, NELFB, NPBWR2,
NUP133, NUSAP1, OXCT1, OXSM, PAK6, PDGFA, PMP22, POP4, PUM2, RAC2, RBM15B, RBM48, RETREG1, RITA1, RNMT, RPL39L, RUVBL1, SH3BP5, SMNDC1, STAT5B, TMCO1, TMEM243, TMEM258, TOP2A, TP53,
TP53BP2, TRIM2, ZNF148
